Organism: Mus musculus
Source: Enrichr library SysMyo Muscle Gene Sets
Set type: genes differentially expressed in disease samples or models against controls
Resource: http://sys-myo.rhcloud.com/

Up-regulated or higher (280):
Acaa1b, Acaca, Acadm, Acsl1, Acta2, Actb, Adig, Adipoq, Adss1, Adtrp, Agmo, Agpat2, AI464131, AI467606, Akr1a1, Aldh1a1, Aldh1a7, Aldob, Amy1, Ankrd1, Anxa1, Anxa2, Anxa5, Aoc3, Apoc1,
App, Arhgdib, Arpc3, Arxes2, Asns, Aspa, Atp1a1, AU040972, B2m, Bach2, Basp1, BC048546, Bdh1, Bgn, Bkgd, Blnk, Bpifa1, Bpifb1, Bscl2, C3, Ca3, Capg, Cav1, Cbr2, Ccl5,
Ccl8, Ccng1, Ccni, Ccr6, Cd19, Cd1d1, Cd209b, Cd24a, Cd3d, Cd3g, Cd48, Cd52, Cd53, Cd74, Cd79b, Cd82, Cd83, Cdo1, Cebpa, Ces1d, Ces1f, Cfd, Cib2, Cidea, Cidec,
Clu, Cnn1, Coro1a, Cox6a1, Cs, Csad, Csde1, Csf2rb, Csrp1, Ctse, Ctss, Ctsz, Cxcl13, Cxcr5, Cyp2b10, Cyp2e1, Cyp2f2, Cytip, Cytl1, Dbi, Dcn, Dhrs7c, Dynlrb2, Edem1, Efemp1,
Efhd1, Elovl6, Enpp2, Fasn, Fcmr, Fcna, Fermt3, Filip1l, Flna, Fmn1, Fmo1, Gdf10, Ghitm, Gimap3, Glycam1, Gm9794, Gpd1, Gpd2, Gpr18, Gpx1, Gpx3, Gstm1, H2-Aa, H2-Ab1, H2-D1,
H2-DMb2, H2-Eb1, H2-K1, Hhex, Hp, Hsd11b1, Hsd17b12, Hspb6, Hspb7, Hvcn1, Idh1, Idh3b, Ifi27, Ifi27l2a, Ifi30, Igha, Ighd, Ighg1, Ighg2b, Ighg2c, Ighg3, Ighm, Igkv12-46, Igkv15-103, Igkv6-15,
Iglc1, Iglc2, Iglv1, Il22ra2, Inmt, Itga8, Itgb2, Itm2b, Itprid2, Jchain, Klf5, Krt18, Krt8, Laptm4a, Letmd1, Lgals3, Lgals3bp, Limd2, Lmo2, Lpxn, Ltb, Ltf, Lum, Ly86, Lypd2,
Lyz2, Man1a, Maob, Marcksl1, Mgst1, Ms4a1, Ms4a4b, Psap, Muc5b, Myh7, Myl7, Myl9, Myot, Mzb1, Ndufs1, Nedd4, Nherf1, Nnat, Otop1, Pah, Pcbp1, Pck1, Pde3b, Penk, Pfn1,
Pgrmc1, Pigr, Pla2g2d, Plac8, Plin2, Ccn3, Rbp4, Rbp7, Pon1, Pou2af1, Ppa1, Pparg, Ppm1m, Mbp, Prkar1a, Prkar2b, Cap1, Prxl2a, Psmb8, Psmb9, Ptgds, Pygl, Rac1, Rap1b, Reg3g,
Retnla, Rps24-ps3, Rrad, S100a4, S100a6, S100b, Sash3, Scd1, Scgb1a1, Scgb3a1, Scgb3a2, Selenop, Sell, Selplg, Serp1, Serpina3g, Serping1, Sh3bgrl, Sh3bgrl3, Shisa5, Slc1a5, Slc25a1, Slc27a2, Sln, Snap25,
Sncg, Sparcl1, Spib, Sqstm1, Srgn, Stk17b, Stmn2, Suclg2, Sulf2, Tagln, Th, Thrsp, Thy1, Timd4, Timp2, Tkt, Tmem176a, Tmem45b, Tmsb4x, Tnfrsf13b, Lcp1, Trbc2, Tspo, Ucp1, Ucp2,
Upk3b, Vasp, Vim, Wfdc2, Xbp1

Gene list: MGS879 Murine age40wk heart abdominal aortic constriction 6mo v WT GSE25765
Study: GSE25765
